Organism: Homo sapiens
Source: Harmonizome dataset LINCS L1000 CMAP Signatures of Differentially Expressed Genes for Small Molecules
Set type: small molecule perturbation
Association: gene-small molecule associations by differential expression of gene following small molecule perturbation
Measurement: gene expression by L1000 assay

Increased expression (32):
ABCC5, ADIRF, ASNS, BAALC, CD40, CD69, CHN1, CLU, CRIP1, CTSK, CXCL5, CYP1B1, EGR1, EGR3, GATM, GPM6B, MMP9, MSRA, MTCL1, NNMT, NR1H2, NR4A1, PGC, PLBD1, S100P,
SGK1, SKAP2, SPARCL1, ST6GALNAC2, STC2, SYNE2, TNFAIP6

Decreased expression (36):
- ACAT2 (acetyl-CoA acetyltransferase 2)
- ADCY1 (adenylate cyclase 1)
- ASPH (aspartate beta-hydroxylase)
- BEX1 (brain expressed X-linked 1)
- CCP110 (centriolar coiled-coil protein 110)
- CDC25B (cell division cycle 25B)
- COL5A2 (collagen type V alpha 2 chain)
- CP (ceruloplasmin)
- CRELD2 (CRELD disulfide isomerase 2)
- CRYBG1 (crystallin beta-gamma domain containing 1)
- DBI (diazepam binding inhibitor, acyl-CoA binding protein)
- FXYD5 (FXYD domain containing ion transport regulator 5)
- GNA15 (G protein subunit alpha 15)
- GNAS (GNAS complex locus)
- GNE (glucosamine (UDP-N-acetyl)-2-epimerase/N-acetylmannosamine kinase)
- HLA-DQA1 (major histocompatibility complex, class II, DQ alpha 1)
- HLA-DQB1 (major histocompatibility complex, class II, DQ beta 1)
- HMG20B (high mobility group 20B)
- IFI44L (interferon induced protein 44 like)
- KRT18 (keratin 18)
- LAMB1 (laminin subunit beta 1)
- LRRC17 (leucine rich repeat containing 17)
- PDGFC (platelet derived growth factor C)
- PXDN (peroxidasin)
- RGS10 (regulator of G protein signaling 10)
- RTN1 (reticulon 1)
- S100A7 (S100 calcium binding protein A7)
- S100A8 (S100 calcium binding protein A8)
- S100A9 (S100 calcium binding protein A9)
- SCGB2A1 (secretoglobin family 2A member 1)
- SCGB2A2 (secretoglobin family 2A member 2)
- SCNN1A (sodium channel epithelial 1 subunit alpha)
- SRGN (serglycin)
- TFAP2B (transcription factor AP-2 beta)
- TFPI2 (tissue factor pathway inhibitor 2)
- VAV3 (vav guanine nucleotide exchange factor 3)

Gene list: BRD-K15592317_CP466722_PC3_24_h_3.33_um
